Organism: Homo sapiens
Source: Enrichr library L1000 Kinase and GPCR Perturbations
Set type: genes differentially expressed after knockdown, knockout, mutation or overexpression of the named gene
Resource: https://clue.io/

Up-regulated or higher (300):
MUSK HNRNPAB CIITA RXRB HSD17B11 RPS18 PRY KCNA4 NUDT7 CSPP1 FBXO38 SLC25A42 HDAC4 AGBL2 PCDHGA11 PPM1E NPHP1 ZNF3 OR7C1 KALRN PYGO1 G6PC2 SHBG ICOSLG SRP19
RUBCNL TGS1 CNTNAP3B KPNA5 CEP43 PKNOX2 CNGA1 UBA6 RAPSN PDE5A KCNJ5 MCM3AP DRICH1 LILRP2 KIZ ATP5F1A ATG7 USP53 ACADSB ADCY1 UBE2V2 CCDC30 CCDC25 KERA HCK
MTIF2 NAB2 AFF2 B9D1 ZNF460 DHX58 NUP153 HTR7 CD226 OSBPL9 DYNC1LI1 CFAP46 CCDC33 CREG1 ATP5MC3 NLGN4Y TSNAXIP1 ZNF550 ZNF235 NDUFV1 ENPP1 CFHR4 CCDC7 PELO MTNR1A
YTHDF2 TEKT2 AMZ2 FAM204A BNIP1 ITSN1 APOE CCHCR1 ANKRD34C STXBP5L TEX12 RPS14P3 PPP2R5C NOX3 TOP3B PHF14 NMBR HOXB1 GRM7 ACOXL F2RL2 PLCXD1 TEX41 BBS7 MBD4
DVL2 BRD7 SPAM1 SLC66A3 TAS2R8 FSTL4 COQ7 COIL TSGA10 CNOT8 H3-4 ONECUT1 HES1 ASH1L FLT1 B4GALT6 ACO2 GARRE1 TMEM94 ZBED4 CACNA1H TBC1D2B ST3GAL5 ZNF771 CNTN5
GOT1 DNAAF11 ZNF266 ST7 ZCCHC4 NCK1 MAGIX IDH2 AVPR1A USH2A SRSF1 KIF25-AS1 NIPSNAP3B PPIP5K1 DIAPH3 DNAI4 LIPA PAX1 ARHGEF15 USP9Y RPL6 LMBR1L UTY MAGEA8 LRRC3
BRD1 LRIT1 HCRTR1 MRPS15 IFNA4 SALL1 PPARA HSPBP1 NEUROD2 TREX2 CLPX LOC100287590 SPATA6 PCDHGA3 KLF12 COL4A4 SNX1 ABCC6 GFRA3 PRIM2 FLJ13224 DNAJC8 WARS2 CLCA3P CRYAA
NSA2 GPX5 DDR1-DT BTN2A3P SCAI MGC2752 CBX4 ZNF33B CCT8 IFNA5 SNAPC3 KLHDC10 CRELD1 ST8SIA1 HOXA3 LOC57399 CYP7A1 MICOS10P1 CFAP45 DNAH2 AMELX SMIM8 TRIM62 FAM224A TRMT9B
LRTM1 TUBGCP4 EFHC2 LBX1 MGC4859 TTTY15 VNN3P EFCAB11 BFAR ZNF613 NUCLEOLIN CFP GLRA1 SAMHD1 LOC100131298 ULBP1 RPL35A CDC37 ARL2BP PPP4C GPD1L LOC100507619 KCNE2 SIRT5 FLT4
CPLANE2 PDC C11orf71 CACNA1S ISOC2 TLX3 GSTA3 HSF2 LOC100131510 PAX3 KCNMA1 PRDM10 PREX2 MTTP LZTFL1 DLX4 SLC25A30 AP3B1 SARDH GNG13 SIGLEC8 ACP1 MCM3AP-AS1 FAM76A FBXW11
ST7L ZNF710 MAGEB4 SLC67A2 PLA2G10 COX7A2 KIF15 SCAND2P GRM2 MC2R HSPA12A FN3K TMED7 KCNV2 ZEB2 RPL15 KIAA1654 MRNIP KANSL1L SLC6A15 MFSD6 RHPN1-AS1 SEC14L4 NCAPH2 DNMT3L
PIGB RPA4 ADCY2 TAS2R16 EPPIN ACTB TMCO6 INSL4 H4C2 CILK1 HIRA PRPF40A HTR7P1 RACK1 SCNM1 SYN2 HYMAI PTTG2 IFNA16 G3BP1 GTPBP10 GRIN2B MCF2 LOC399491 TIAM2

Down-regulated or lower (300):
DICER1, CLDN9, ARFGAP1, APBB1, LRRFIP2, SH3TC2, TJP2, DCAF15, SHARPIN, INTS12, CDC42SE1, THUMPD2, ZMYND11, MMP8, NCOR2, NXPH3, NOL9, POLA1, SMG5, SLC25A44, DTNB, TMEM238L, C1orf50, GALNT10, DST,
B3GNT3, LINC01711, FOSL1, FAM3A, THOC2, ADARB1, CLCC1, RBM17, PDGFB, DLG1, PLOD1, RPLP0, PRKCA, CTDSP1, CST1, CCDC9, FOXO1, RND3, TSR2, ATP6V0A2, DPF2, ATXN7L1, PLA2G3, MRPS22, VSX1,
NLRP2, JUNB, AP3S2, TYRO3, PMS1, HAAO, RHOG, LIF, SFRP5, EXTL3, DDR1, SFT2D2, DUS2, SLC49A3, GRB10, CEP250, NEDD4, MEAK7, LRBA, P3H4, COL7A1, PEX1, RNF7, ZBTB7A, RHBDF1,
XAB2, NAA80, PAK2, NRP1, SHPK, PAM, SEL1L, INSRR, MEF2D, GUK1, EXTL1, APPL2, IL27RA, ERG, LIM2, RPL39, PIK3R1, ELMO3, EPB41L2, SLC9A5, KRT6B, ADARB2, KCNK7, HMX1, LIMK1,
DPY19L1P1, IDUA, NECTIN1, DR1, B4GALT7, POLG, CCDC134, NCKIPSD, TRAF2, LTBR, EIF3J, KLK6, ACAD10, TFIP11, GRIA4, SLC7A6, AURKA, KRT23, ATP6AP2, AP1B1, CD47, MLEC, LOC729164, FAIM2, SLC25A13,
TNFRSF12A, TRMT61A, PUM3, SCML1, SART3, NEURL1, MPL, GRWD1, TINF2, TRIB1, LAMP1, TBL3, CYBC1, PTPN9, SUPT16H, UTP6, NBR2, PAK4, GPAA1, ATMIN, MAPK13, HROB, AP2A2, MAP4K2, GLRX2,
P3H1, HGC6.3, RBM19, FBXL8, RAB3IL1, EDEM2, MAP6D1, ZNF783, DDX27, S100A11, ITPKB, TMEM39A, KCNK10, PAAF1, AP5Z1, EXOSC7, PTPRM, CNIH3, FKBP6, PIP4K2A, NCBP1, IQCC, R3HDM4, CEACAM6, BORCS6,
ARHGAP10, BORA, NLE1, RASA3, MACROH2A1, OTOF, HAND2, LOC441601, SEC61A2, RNH1, SDC1, MTNR1B, RPL24, MALT1, OCRL, PIWIL2, PKMYT1, NTN3, FER1L4, EMX1, CENPI, PPP1R8, ATAD5, ASIC4, ZBP1,
SPHK1, PCDH1, SEMA3B, AOC2, MFAP4, ALDH3B1, GPR25, HIVEP3, BCL2, SOCS3, CABP2, KCNC4, POLR2A, CHRD, PIGO, CDKN2A, STX2, TCP10L3, ASIC1, TMCC2, MYL10, ERCC2, ZNF335, MGAT3, PYCR3,
CAPZA1, HTR6, JMJD7, RPS15A, TRMT1, SNTB2, UBR4, RECQL5, DERL2, TMPRSS5, MEGF6, GRN, VDAC2, RPS4X, CCDC85B, FAM120A, TMEM127, KRT8P12, WASHC3, MAST4, SPG21, HS3ST1, NONO, HIF1AN, CORO7,
GTPBP1, ATXN1, FBXL18, BCORL1, POLE, PRORP, OPRD1, ENOSF1, ADAM20, DDX46, ANXA2P3, NENF, ENOPH1, PAX5, MED16, ATAD3A, ZNF212, BRMS1, ARCN1, NPLOC4, SLC2A8, LRRC14, PLEKHF1, RPS13, TRNAU1AP,
NAT9, BRF1, SGMS1, LLPH, MAGEA11, SMPD1, NIN, TFRC, AAGAB, GPR32, FAAP100, SCNN1A, GPR45, NOSIP, SCARB2, UBAP1, PHF2, GNRH2, BMP8A, SF3A3, ELOA, CEMP1, POMP, TIMM10B, CASKIN2

Gene list: NR0B2 knockdown 96h HEPG2
